# Locuses With Decreased DNA Methylation In Parietal Lobe Of HD Vs Control GSE72778

Organism: Mus musculus
Source: Enrichr library HDSigDB Mouse 2021
Set type: gene signatures collected for Huntington's disease research
Resource: https://www.hdinhd.org/

Genes (107):
- Eml1 (echinoderm microtubule associated protein like 1)
- Dync1i2 (dynein cytoplasmic 1 intermediate chain 2)
- Ahi1 (Abelson helper integration site 1)
- Trip13 (thyroid hormone receptor interactor 13)
- Cpt2 (carnitine palmitoyltransferase 2)
- Farp1 (FERM, ARH/RhoGEF and pleckstrin domain protein 1)
- Dip2b (disco interacting protein 2 homolog B)
- Lrp2 (low density lipoprotein receptor-related protein 2)
- Ext2 (exostosin glycosyltransferase 2)
- Uqcrc2 (ubiquinol cytochrome c reductase core protein 2)
- Lrp8 (low density lipoprotein receptor-related protein 8, apolipoprotein e receptor)
- Npr3 (natriuretic peptide receptor 3)
- Otx1 (orthodenticle homeobox 1)
- Nudt18 (nudix hydrolase 18)
- Nrf1 (nuclear respiratory factor 1)
- Prpf31 (pre-mRNA processing factor 31)
- Mphosph6 (M phase phosphoprotein 6)
- Rpl14 (ribosomal protein L14)
- Ttc23 (tetratricopeptide repeat domain 23)
- Lrrc41 (leucine rich repeat containing 41)
- Bbs9 (Bardet-Biedl syndrome 9)
- Usp30 (ubiquitin specific peptidase 30)
- Ctnna2 (catenin alpha 2)
- Pbx2 (pre B cell leukemia homeobox 2)
- Thap7 (THAP domain containing 7)
- Nphp4 (nephronophthisis 4 (juvenile) homolog (human))
- Spatc1l (spermatogenesis and centriole associated 1 like)
- Ppp2r3a (protein phosphatase 2, regulatory subunit B'', alpha)
- Mrpl1 (mitochondrial ribosomal protein L1)
- Smarcc2 (SWI/SNF related BAF chromatin remodeling complex subunit C2)
- Prdm9 (PR domain containing 9)
- Pigm (phosphatidylinositol glycan anchor biosynthesis, class M)
- Hdac5 (histone deacetylase 5)
- Syngap1 (synaptic Ras GTPase activating protein 1 homolog (rat))
- Bag6 (BCL2-associated athanogene 6)
- Atf7ip (activating transcription factor 7 interacting protein)
- Ccdc148 (coiled-coil domain containing 148)
- Uba1 (ubiquitin-like modifier activating enzyme 1)
- Tfpt (TCF3 (E2A) fusion partner)
- Alkbh1 (alkB homolog 1, histone H2A dioxygenase)
- Odad2 (outer dynein arm docking complex subunit 2)
- Slc8a2 (solute carrier family 8 (sodium/calcium exchanger), member 2)
- H3c13 (H3 clustered histone 13)
- Nhlrc2 (NHL repeat containing 2)
- Psd4 (pleckstrin and Sec7 domain containing 4)
- Mrpl3 (mitochondrial ribosomal protein L3)
- Slc16a6 (solute carrier family 16 (monocarboxylic acid transporters), member 6)
- Polr1c (polymerase (RNA) I polypeptide C)
- Rmrp (RNA component of mitochondrial RNAase P)
- Txlng (taxilin gamma)
- Naa50 (N(alpha)-acetyltransferase 50, NatE catalytic subunit)
- Xk (X-linked Kx blood group antigen, Kell and VPS13A binding protein)
- Arl15 (ADP-ribosylation factor-like 15)
- Atp6v1a (ATPase, H+ transporting, lysosomal V1 subunit A)
- Casp9 (caspase 9)
- Gpr108 (G protein-coupled receptor 108)
- Pcdhb17 (protocadherin beta 17)
- Uqcrh (ubiquinol-cytochrome c reductase hinge protein)
- Hoxc9 (homeobox C9)
- Wbp1l (WW domain binding protein 1 like)
- Kctd9 (potassium channel tetramerisation domain containing 9)
- Pkp4 (plakophilin 4)
- Fermt2 (fermitin family member 2)
- Oca2 (oculocutaneous albinism II)
- Arsg (arylsulfatase G)
- Ptgds (prostaglandin D2 synthase (brain))
- H2bc14 (H2B clustered histone 14)
- Cpxm1 (carboxypeptidase X, M14 family member 1)
- Arsk (arylsulfatase K)
- Spred2 (sprouty-related EVH1 domain containing 2)
- Avp (arginine vasopressin)
- Npy1r (neuropeptide Y receptor Y1)
- Lrrc28 (leucine rich repeat containing 28)
- Hydin (HYDIN, axonemal central pair apparatus protein)
- Naa15 (N(alpha)-acetyltransferase 15, NatA auxiliary subunit)
- Huwe1 (HECT, UBA and WWE domain containing 1)
- Parg (poly (ADP-ribose) glycohydrolase)
- Znhit2 (zinc finger, HIT domain containing 2)
- Smim20 (small integral membrane protein 20)
- Cacna1d (calcium channel, voltage-dependent, L type, alpha 1D subunit)
- Dlk1 (delta like non-canonical Notch ligand 1)
- Ap5m1 (adaptor-related protein complex 5, mu 1 subunit)
- Ranbp3 (RAN binding protein 3)
- Arpp19 (cAMP-regulated phosphoprotein 19)
- Yap1 (yes-associated protein 1)
- Alkbh7 (alkB homolog 7)
- H2ac4 (H2A clustered histone 4)
- Slirp (SRA stem-loop interacting RNA binding protein)
- Ranbp2 (RAN binding protein 2)
- Nr4a3 (nuclear receptor subfamily 4, group A, member 3)
- Cdca2 (cell division cycle associated 2)
- Exoc5 (exocyst complex component 5)
- Brd9 (bromodomain containing 9)
- H2ac22 (H2A clustered histone 22)
- Per3 (period circadian clock 3)
- Coq7 (demethyl-Q 7)
- Yipf3 (Yip1 domain family, member 3)
- Ccdc107 (coiled-coil domain containing 107)
- Tcp11l2 (t-complex 11 (mouse) like 2)
- Srfbp1 (serum response factor binding protein 1)
- Spatc1 (spermatogenesis and centriole associated 1)
- Spcs3 (signal peptidase complex subunit 3 homolog (S. cerevisiae))
- Siae (sialic acid acetylesterase)
- Dclre1a (DNA cross-link repair 1A)
- Rpl32 (ribosomal protein L32)
- Spa17 (sperm autoantigenic protein 17)
- Bnip2 (BCL2/adenovirus E1B interacting protein 2)

Study: GSE72778
